Organism: Mus musculus
Source: Enrichr library RNAseq Automatic GEO Signatures Mouse
Set type: genes differentially expressed between conditions of a GEO RNA-seq study

Up-regulated or higher (250):
Isg15, Csf3r, Hdc, P2ry6, Ubald2, Nupr1, Pdgfa, Rpl15-ps3, Lhfpl2, F3, H2-Eb1, Prdx5, Timp1, Col1a2, Rpl17-ps10, Rpl41, Ptgs2, Rbm42, C5ar1, Iscu, Mthfd2, Hbb-bs, Il1rn, Pdcd1, Thbd,
Mat2b, Lcn2, Tent5c, H2-T23, Uba52, Gramd1a, Saa1, Apoc2l, Slc7a5, Tpd52, Clic4, Cd83, Phgdh, Hk3, Phlda1, Cxcl3, Tapbp, Ccl5, Gm12918, Fxyd5, Asb2, Osm, Bri3, Il10, Tmem119,
Rcan1, Ly6e, Slc11a1, Sorbs1, Rgs2, Cd74, Ctdsp2, Lyset, H2-DMa, Hcar2, Rabgef1, Sqstm1, Ifrd1, Gdf15, Egr1, Nfil3, Il1b, Cebpd, Odc1, Fos, Ccl2, Ifitm2, H2-DMb1, H2-K1, Cebpb,
Sesn2, Rps7-ps3, Ctla2b, Mt1, Gcnt2, Nfatc1, Napsa, Ucp2, Col3a1, Dpysl3, S100a8, Pck2, Cd33, Prok2, C1qa, Igkv14-126, Cth, Oaz2, Man1a, Igkv6-15, Asns, Psph, Slc3a2, Fcgr4, Mmp19,
Cebpa, Pfkfb3, Timd4, Smox, Il18bp, Gpr35, Foxp4, Slc38a1, Zfp36l2, Gja1, Zfp703, Adrm1b, Cbr2, Dusp5, Mt2, Irf7, Zc3h12a, Slc2a6, Gde1, Pde4d, Mxd1, Eng, Slc16a1, Apoe, Rbm3,
Hilpda, Vegfa, Smim3, Chac1, Gbp5, Rnf149, Inhba, Ms4a6d, Ppp1r15a, Tgfb1, Fcer1g, Sphk1, Unc93b1, Calhm6, Prmt2ip, C1qb, Slamf7, Rpl39, Plk3, Ctla2a, Marcksl1, Ly6a2, Plaur, Lepr, Csf3,
Pim1, Rpl28-ps1, Gbp2, Dennd1a, Gm7334, Il6, H2-Q7, Pdpn, Irf4, Ddit3, Fgl2, Ssbp4, Ifitm3, Cttnbp2nl, Crem, Entpd1, Litaf, Irf2bp2, AI413582, Lmnb1, Srgn, Rps6-ps4, Tbc1d9, Oas1a, Cfb,
Aoah, Icam2, Fpr1, Lipg, Shmt2, Mospd1, Mmp14, Cd38, Gm15427, Vnn3, Ntng2, Jund, Zyx, Ccl7, Gm10039, Procr, Cyb5r1, Trib3, Rnf130, H2az1, Siah2, Fbrs, 1600014C10Rik, Fpr2, Tsc22d4,
Itgal, Tmbim6, Gm9843, Tmtc2, Cd14, Ttc39b, Nos2, Gm7367, RP23-144N15.3, Pam16l, Rgs1, Ccl3, Sbno2, Ier2, Dusp1, Ighv11-2, H2-Aa, Ddit4, Pmepa1, Gpcpd1, Ubb, Gem, Gm4332, Cd47, Gns,
Mknk2, Epha4, GM11518, Bcl3, Sgk1, Tmem132a, Cd274, Il1a, Htra4, Zbed6, H2-Ab1, Ms4a8a, Nherf1, Pf4, Arg2, Ly6c2, Csf2ra, RP24-560O24.2, Slamf1, Arrdc4, Psat1, Ralgds, Hp, GM20388, Cxcl9

Down-regulated or lower (250):
2610005L07Rik Ablim1 Acaca Acod1 Acp2 Ahnak AI607873 Ak4 Alcam Aldh18a1 Aldoa Anxa2 Apoc1 Apoc4 Arcn1 Arg1 Arrb1 Ascc3 Basp1 Bnip3 Bod1l C3ar1 Calr Calu Canx
Cav1 Ccdc50 Cd22 Cd300lb Cd5l Cd9 Cemip2 Cers6 Cgnl1 Ch25h Chd3 Clec4n Clec7a Cma1 Colec12 Cpa3 Creld2 Csnk2a1-ps3 Cr2 Dnah12 Dnaja1 Dnajc21 Edem1 Egln1 Egln3
Lbp Eif3a Eif4a-ps4 Eif4g1 Emilin1 Eno1 Ero1a Ero1b Ets1 Ezr F10 F7 Fam162a Fasn Fas Fbl Fcer2a Flna Flnb Fyb1 Galnt2 Gapdh Gas7 Gbe1 Gfpt1 Gigyf2
Gm10076 Gm10241 Gm10359 Gm10778 Gm12671 Gm12751 Gm14288 Gm14391 Gm15725 Gm16464 Gm16867 GM20425 Gm21985 Gm2223 Gm28036 Gm5537 Gm5641 Gm5884 Gm8181 Gm8797 Gngt2 Gpi-ps Gvin4 Gys1 Hdlbp
Hipk2 Hk1 Hsp90aa1 Hsp90b1 Hspa5 Hspa8 Hyou1 Icosl Idh1 Ifi203 Igf2r Ighd Ighv12-3 Ighv2-2 Igkv3-2 Igkv4-91 Igkv8-19 Iglv2 Ikbkg Il1rl1 Il4i1 Itgb3 Kcnn4 Kmt2c Kpnb1
Ldha Lgals3 Lipa Llph-ps2 Lpl Lrrk2 Ltbp1 Lyst Macf1 Magt1 Marco Mlec Msr1 mt-Nd4l Psap Myo10 Myo5a Naip1 Nav1 Nav2 Nck2 Nedd4 Nfya Nipbl Nod1
Nr1h3 Nt5e Nucleolin Nup153 Olr1 P4ha1 P4ha2 P4hb Pam16 Papss2 Pde2a Pdia3 Pdia4 Pdia6 Pdk1 Pdlim1 Pfkl Pgam1 Pgam1-ps2 Pgk1 Pgm2 Pik3ap1 Plec Pls3 Plxnd1
Prtn3 Ptges3-ps Ralgapa2 Ranbp2 Rbpj-ps3 Retnla RP23-145I16.3 Rpl23a-ps3 Rpl27-ps3 Rpl31 Rpl39-ps1 Rps6 Rrbp1 Sae1 Satb1 Cd36 Scarb2 Scd2 Sdc3 Sec61g Sec63 Selenbp1 Septin2 Serpinb1a Serpinb2
Serpinb6a Serpine1 Slc16a3 Gda Smc3 Smg1 Sorl1 Spcs3 Spop Srp54a St3gal5 Stt3a Supt16 Taf1 Tbc1d2b Tef Tent5a Tmed9 Tnfrsf23 Tph1 Tpi1 Tpr Tpsb2 Treml2 Trim56
Tuba1a Tuba1b Tuba1c Tuba4a Tubb2a Tubb4b Tubb5 Tubb6 Txndc5 Usp34 Vcan Vim Vmn2r26 Vps13c Vsig4 Vwa5a Wapl Wnt2 Xpo1 Zbed6 Zc3h7a Zeb2 Zfp106 Zfp445

Gene list: Peritoneal Isolated Apoe Ch25H GSE90983 1
Study: GSE90983
